Gene list: Clpp KO mouse GSE40207 sample 133
Species: Mus musculus
Database: Enrichr library Gene Perturbations from GEO
Study: GSE40207
Set type: genes differentially expressed after knockdown, knockout, mutation or overexpression of the named gene
Resource: http://www.ncbi.nlm.nih.gov/geo/

Up-regulated or higher (303):
1810053B23Rik, 4833411C07Rik, 4833412C15Rik, 4930406D14Rik, 5330406M23Rik, 6720462K09Rik, 9530025L08Rik, 9630050E16Rik, 9930031P18Rik, A430061O12Rik, A730081D07Rik, A930004J17Rik, AA408213, Abca8b, Abcb1a, Abcc4, Abcd2, Abcg5, Abcg8, Acnat2, Acot3, Acot4, Acss2, Adgb, Agfg2,
Ahctf1, AI132709, AI503301, Akr1b1, Aldoa, Angptl8, Apol9a, Apom, Aprt, Por, Armcx3, Ass1, AU041474, AV099323, Avpr1a, Banp, BC029214, BC089597, Bco1, Bex3, Bmal1, Btg3, C130034I24Rik, C130057M05Rik, C1rb,
C77673, Camk1d, Card10, Cbll1, Cbr1, Ccl5, Ccl9, Ccnd1, Ccnl2, Cd24a, Cd52, Cd9, Cdh1, Celsr1, Ces2a, Ces2g, Chka, Clec7a, Cmpk2, Cox7a1, Crip1, Crip2, Crtap, Cryl1, Crym,
Cxcl13, Cxcl9, Cyp17a1, Cyp1a1, Cyp1a2, Cyp26a1, Cyp2a5, Cyp2b10, Cyp2b13, Cyp2b9, Cyp2c38, Cyp2c55, Cyp2g1, Cyp39a1, Cyp46a1, Cyp4a10, D130043K22Rik, D19Ertd409e, D230040A04Rik, D4Ertd298e, D9Wsu90e, Dctn1, Ddx60, Depp1, Dgkq,
Dll1, Dmbt1, Dusp1, Dusp6, Ehhadh, Elovl6, Emp2, Epb41l1, Ethe1, Etnppl, Fabp5, Fam169b, Fam177a, Fasn, Fbxl6, Flvcr2, Fmo2, Fmo3, Fnbp4, Frmd4b, Fst, Fxyd3, Fyn, G6pc1, Gadd45b,
Gbp10, Gbp3, Gbp7, Gclc, Rgs16, Ggt6, Gimap8, Gm15666, Gm19648, Gm2a, Gm9510, Gm9706, Gng11, Golm1, Gpi1, Gps2, Grem2, Gsta2, Gsta4, Gstm1, Gstm2, Gstm3, Gstt2, Gstt3, Hamp2,
Hapln4, Hexa, Hmgcr, Hmox1, Hsd17b6, Htatip2, Icam1, Ifi205, Ifi213, Ifi27, Ifi27l2a, Ifi27l2b, Ifi44, Ifit1, Ifit2, Ifit3, Igfbp1, Igfbp2, Ighg, Igkj1, Igtp, Ikbke, Ikbkg, Il18bp, Inmt,
Ip6k2, Irf2bp2, Irf7, Irgm2, Itpripl1, Jchain, Kdf1, Klf10, Klhdc8b, Kmt2d, Krt19, Lepr, Lgals3bp, Lilrb4a, LOC78032, Lpin1, Lpl, Lsr, Ly6a, Ly6e, Maff, Marco, Mgst3, Mindy2, Mir17hg,
Mocs1, Mpzl1, Mt1, Mx2, Naip2, Ndrg1, Nipal1, Nlrc5, Notum, Npas2, Nr0b2, Nr4a1, Oas1g, Oas2, Oasl1, Oasl2, Osgin1, Parp10, Pcp4l1, Pdzk1ip1, Phf11a, Pir, Pla1a, Plac9, Plcl2,
Plxna2, Pml, Pnpla3, Pnpla5, Postn, Ppargc1a, Ppp1r3g, Prlr, Prom1, Prss8, Ptgds, Ptgr1, Ptprc, Pygm, Rab20, Rab5b, Ranbp3l, Rdh9, Renbp, Retreg1, Rigi, Rnf144a, Rsad2, Rtkn, Rtp4,
Samd9l, Sash3, Scd1, Scn1b, Serpina3g, Serpina6, Setd1b, Setd4, Sgk1, Sh2d4a, Shisa5, Sik1, Slc15a2, Slc16a7, Slc22a26, Slc35g1, Slc39a4, Slc51b, Slc6a13, Slco1a4, Slco2a1, Slfn8, Smim22, Snora26, Sorbs3,
Sparcl1, Stat1, Steap2, Tbc1d2b, Tcf24, Tcirg1, Tcp11, Tead1, Tent5a, Tgtp1, Tm6sf2, Tmem51, Tmem82, Tmtc2, Trim30a, Trim30d, Trp53inp1, Trpt1, Tuba8, Tubb2a, Ubtd2, Usp18, Vegfb, Vldlr, Vnn3,
Xaf1, Zbtb16, Znrf1

Down-regulated or lower (295):
C6, Pik3r1, Zswim7, Noct, Dcaf17, Susd4, Sox6os, Ccdc51, Lrg1, Chlsn, Psma8, Dnase1, Hspa1b, Cenpc1, Obp2a, Alas2, Tmem134, E030016H06Rik, Cyp2d9, Mtnr1a, Mterf2, Pmm1, Ift70b, Chpt1, 1110018F16Rik,
H3c15, 2900064B18Rik, Mup5, 4930480G23Rik, Dhrs1, Serinc5, Nxpe2, Tmem19, Ctps1, Tmem120a, Ppm1k, Slc22a7, Fam25a, Tpk1, Dpy19l3, Zfand1, Pex3, Gm2788, Atp23, Lgals1, 1110019D14Rik, Sdr9c7, S1pr5, Bcap29, Pex11a,
Ugt3a1, Igf1it, Ermp1, Fkbp7, Serpine2, Gck, Tsku, Saa4, Ccdc122, Amn1, Hspa4l, Acyp2, Ccng1, Fitm1, Ppp1r14a, Asns, Uck1, Aqp4, H4c9, Marchf8, Lyplal1, Caap1, Nceh1, Cela1, D030029J20Rik,
Slc10a2, Abcg2, Serpina4-ps1, Gm11266, Carmil1, Cyp2j6, Sult1b1, Cfap36, Tpd52l1, Dhrs7b, 4930528J11Rik, Slc22a3, D630033O11Rik, Gadd45a, 6430537K16Rik, Scara5, Orm3, Lcn2, Them7, Fos, Saa1, Chrna2, Zfp971, Nectin2, Stxbp6,
Omd, Zfp932, GM2701, Tspyl4, Stap1, Tpmt, Phlda1, Scamp5, Nat1, Nubpl, Nap1l1, G0s2, 2810408I11Rik, Bmyc, Pm20d2, Spc25, Tnfaip8l1, Egr1, Gins4, Pou2af2, Serpina12, Zmat1, Rhbg, Paqr9, Colec12,
Nudt7, Aatk, Slc23a1, Osbpl3, Noa1, Plin4, Nrep, Fam47e, Fam151a, Prkcz, Gse1, Unc119, Nat8, Mal2, Moxd1, Zfp810, F11, Ttc39c, Lipt1, Id3, Sntg2, Slco1a1, Smim8, Blmh, Ahcyl2,
Msh2, Lad1, 2010003K11Rik, Bcl6, Fitm2, Rbbp9, Clpp, Smo, Derl3, Hycc1, Nup37, Zap70, Cav1, Itfg1, Isoc2b, Dmac1, Mfsd8, Prpf38a, C230037E05RIK, Proca1, 1810055G02Rik, Capn8, Sri, Ocstamp, F2r,
Cyp4a12a, Sumf1, Tafa5, Alas1, Prkra, Slc35e3, Mrnip, Hsd17b10, Ppp1r9a, H3c14, Fabp2, Sult5a1, Tsc22d1, Nlrp12, Elovl3, 6720422M22Rik, Apoa4, Tppp, Nudt18, Rab26os, Arsg, Onecut1, Mcm4, Gpc1, Triap1,
Stmp1, Chchd2l2, Dio1, Hsd3b5, Bag3, Myc, Fhit, Fbf1, Dct, Pik3r3, Cxcl1, Selenoh, Crygn, Ubxn8, BC024137, Wdr89, Abca6, Cd207, Lama3, Tiam2, Micu2, Extl1, AW413774, Slc13a3, Cd36,
Adgrv1, Bbs10, Clstn3, Olfml1, Nox4, Cyp7a1, Pnldc1, Camk2n2, Irx1, C730036E19Rik, Gnai1, Fam114a1, Mogat1, Cyp7b1, Saa2, 2310001H17Rik, Hes6, Neu2, Cep19, Cyp8b1, Vnn1, Dbp, 4833417J20Rik, Orm2, Pfn2,
C79468, Cidea, Gna14, Cyp2r1, Tusc3, 2210017G18RIK, Gprc5b, Mnd1, Rtn4ip1, Slc25a30, Asic5, Nat8f5, Paqr7, Slc9a6, Aadat, Sugct, Fabp7, Rsbn1l, Tlr5, Nat8f2, Olig1, Mmd, Fgf21, Tlr12, Klhdc7a,
Sucnr1, Commd3, 5033406O09Rik, Wnt5b, Csrp3, Calhm6, H1f2, Ctcflos, Zmat3, Miso1, Inhbe, Steap4, Fam89a, Tsen15, Keg1, Cfd, Cyp2u1, Eef1akmt1, Coq7, Hnmt
